# Flumatinib (mesylate)_NCI-H23

Organism: Homo sapiens
Source: Harmonizome dataset Tahoe Therapeutics Tahoe 100M Perturbation Atlas
Set type: drug perturbation
Association: gene-drug perturbation associations by differential expression of gene following drug perturbation
Measurement: gene expression by RNA-seq

Flumatinib (mesylate) perturbation in NCI-H23 cell line (Tahoe Therapeutics)

Increased expression (100):
- HSP90AB1 (heat shock protein 90 alpha family class B member 1)
- EEF2 (eukaryotic translation elongation factor 2)
- MYH9 (myosin heavy chain 9)
- TPM3 (tropomyosin 3)
- ERRFI1 (ERBB receptor feedback inhibitor 1)
- HNRNPA1 (heterogeneous nuclear ribonucleoprotein A1)
- SET (SET nuclear proto-oncogene)
- SNRNP200 (small nuclear ribonucleoprotein U5 subunit 200)
- ANKRD36 (ankyrin repeat domain 36)
- RPL4 (ribosomal protein L4)
- PLEC (plectin)
- RPL3 (ribosomal protein L3)
- KTN1 (kinectin 1)
- PRKDC (protein kinase, DNA-activated, catalytic subunit)
- AKAP12 (A-kinase anchoring protein 12)
- MKI67 (marker of proliferation Ki-67)
- HNRNPU (heterogeneous nuclear ribonucleoprotein U)
- SRRM2 (serine/arginine repetitive matrix 2)
- BNIP3L (BCL2 interacting protein 3 like)
- HSPA8 (heat shock protein family A (Hsp70) member 8)
- CEP250 (centrosomal protein 250)
- ANKRD36B (ankyrin repeat domain 36B)
- SPTBN1 (spectrin beta, non-erythrocytic 1)
- GRAMD1B (GRAM domain containing 1B)
- PGK1 (phosphoglycerate kinase 1)
- HDGF (heparin binding growth factor)
- EIF4B (eukaryotic translation initiation factor 4B)
- KRT18 (keratin 18)
- DDX39B (DExD-box helicase 39B)
- LOC112694756 (uncharaterized LOC112694756)
- CSDE1 (cold shock domain containing E1)
- DNAJC5 (DnaJ heat shock protein family (Hsp40) member C5)
- EEF1A1 (eukaryotic translation elongation factor 1 alpha 1)
- TXNRD1 (thioredoxin reductase 1)
- DYNC1H1 (dynein cytoplasmic 1 heavy chain 1)
- PRPF8 (pre-mRNA processing factor 8)
- CRIM1 (cysteine rich transmembrane BMP regulator 1)
- SLC2A3 (solute carrier family 2 member 3)
- TAF15 (TATA-box binding protein associated factor 15)
- ZNF292 (zinc finger protein 292)
- XPOT (exportin for tRNA)
- OGA (O-GlcNAcase)
- ENO1 (enolase 1)
- NFE2L1 (NFE2 like bZIP transcription factor 1)
- UBR4 (ubiquitin protein ligase E3 component n-recognin 4)
- POLR2B (RNA polymerase II subunit B)
- H1-4 (H1.4 linker histone, cluster member)
- PNN (pinin, desmosome associated protein)
- NPM1 (nucleophosmin 1)
- PRPF6 (pre-mRNA processing factor 6)
- KIF5B (kinesin family member 5B)
- HSP90B1 (heat shock protein 90 beta family member 1)
- SRSF4 (serine and arginine rich splicing factor 4)
- CEP192 (centrosomal protein 192)
- SYNE2 (spectrin repeat containing nuclear envelope protein 2)
- XPO1 (exportin 1)
- YWHAZ (tyrosine 3-monooxygenase/tryptophan 5-monooxygenase activation protein zeta)
- NACA (nascent polypeptide associated complex subunit alpha)
- HNRNPA3 (heterogeneous nuclear ribonucleoprotein A3)
- SF3B1 (splicing factor 3b subunit 1)
- ATL2 (atlastin GTPase 2)
- PA2G4 (proliferation-associated 2G4)
- CPSF6 (cleavage and polyadenylation specific factor 6)
- KDM3A (lysine demethylase 3A)
- RAB6A (RAB6A, member RAS oncogene family)
- NUP58 (nucleoporin 58)
- EPN2 (epsin 2)
- LUC7L3 (LUC7 like 3 pre-mRNA splicing factor)
- FKBP4 (FKBP prolyl isomerase 4)
- ERC1 (ELKS/RAB6-interacting/CAST family member 1)
- CHD3 (chromodomain helicase DNA binding protein 3)
- SUPT6H (SPT6 homolog, histone chaperone and transcription elongation factor)
- MDM2 (MDM2 proto-oncogene)
- NUMA1 (nuclear mitotic apparatus protein 1)
- RPS18 (ribosomal protein S18)
- RPL37A (ribosomal protein L37a)
- YWHAG (tyrosine 3-monooxygenase/tryptophan 5-monooxygenase activation protein gamma)
- PPP1R15A (protein phosphatase 1 regulatory subunit 15A)
- CAMTA1 (calmodulin binding transcription activator 1)
- SAMD4A (sterile alpha motif domain containing 4A)
- TOP2A (DNA topoisomerase II alpha)
- RBM33 (RNA binding motif protein 33)
- EIF3A (eukaryotic translation initiation factor 3 subunit A)
- NONO (non-POU domain containing octamer binding)
- NCAPD2 (non-SMC condensin I complex subunit D2)
- RPS12 (ribosomal protein S12)
- SMAP1 (small ArfGAP 1)
- IQGAP3 (IQ motif containing GTPase activating protein 3)
- GIGYF2 (GRB10 interacting GYF protein 2)
- PALS1 (protein associated with LIN7 1, MAGUK p55 family member)
- SRSF11 (serine and arginine rich splicing factor 11)
- CKAP5 (cytoskeleton associated protein 5)
- PPM1A (protein phosphatase, Mg2+/Mn2+ dependent 1A)
- ARGLU1 (arginine and glutamate rich 1)
- CHD1L (chromodomain helicase DNA binding protein 1 like)
- TPI1 (triosephosphate isomerase 1)
- APP (amyloid beta precursor protein)
- PKM (pyruvate kinase M1/2)
- ANKRD36C (ankyrin repeat domain 36C)
- BLTP2 (bridge-like lipid transfer protein family member 2)

Decreased expression (100):
GAPDH, EGR1, MCL1, TMSB10, TFPI2, ZCCHC7, NABP1, YBX3, THSD4, KPNA4, RPL12, NF1, RAB7A, RPLP1, PTMA, INTS6, CCNL1, ZSWIM6, PFN1, MTHFD1L, ITPR2, HMGA2, RPS21, FTL, POTEF,
RICTOR, VMP1, ASH1L, PHLDA1, ZFAND3, RPS6, HMGA1, RPS15, FBXO11, ACTG1, PPP6R3, HNRNPC, WNT2B, RPLP0, EXT1, PITPNC1, CDK17, FMNL2, PDLIM5, RPS19, LRPPRC, RPL35A, TRIP12, NCOA7, PPP1R10,
OSMR, SHC1, NUFIP2, TAX1BP1, RPS29, SHANK2, E2F3, HSP90AA1, AEBP2, ATG7, TM4SF1, PPDPF, RPL23, PRH1, RAB1A, AFF3, STAU1, GNB1, BPTF, RPS8, RPL28, MAP1LC3B, TPT1, RSF1, RPS14,
ATF6, LRRC23, SLC4A7, TUBA1B, KCNMA1, VCL, TRA2A, CRK, ARF4, NFAT5, PNPT1, UBC, CDK12, ELL2, HMGB1, MCTP1, PTK2, USP34, ATP5F1B, HERC4, SETX, EIF4G3, THADA, CUX1, RIMS2
